# CPC006 HCC515 6H-hki-272-10.0

Organism: Homo sapiens
Source: Enrichr library LINCS L1000 Chem Pert
Set type: genes differentially expressed after treatment with a drug or compound
Resource: https://clue.io/

Up-regulated or higher (71):
SOX11, DSG2, CDC42EP1, SPDEF, DIPK2B, CAPZA2, CCDC25, BTBD2, CDH15, KCND3, CCL25, CACNG4, PMPCA, C2CD5, AMZ2, NOTCH1, CD7, EP400, CEP97, NOSIP, COPZ2, MELK, APOE, P2RY2, ASGR2,
REX1BD, EPOR, AMT, ANP32A, TRIM13, PNLIPRP2, OAS1, NAXD, CACNG5, APOC4, JUN, CBLL1, TMEM258, P2RY14, ERLIN1, CYP2W1, DNMT3L, BRCA2, ASB4, ECEL1, POLG2, ASRGL1, GLP2R, E2F2, CLPX,
HNF4G, CDHR1, GULP1, RBM15B, METTL4, NOC2L, BATF, ST3GAL6, ITGB3, EPS8, IGSF3, PTK2B, APOA1, DRD1, CBFA2T2, FASN, RPAP1, APBB2, SLC27A3, NR2F6, DCAF10

Down-regulated or lower (60):
AHCYL2, ALDH7A1, ALG12, AOX1, ARHGAP25, ARHGEF17, ASIC2, ATAD2, ATP2B2, ATP2B3, AURKA, BAIAP2, BMAL1, CA4, CCL5, CD24, CEP68, CHD8, CLU, COPS7B, COPS8, CROCCP3, CTRL, CYP3A43, DBI,
DDX4, EED, EFCAB11, EHMT1, ENSA, EPAS1, FERMT2, GAR1, GNG5, H2AC4, H2BC8, HDAC6, HLA-DMA, HUNK, HUS1, ITGA2B, KCNK15, LAMA3, LINC01565, MBD3, MIA2, MTCL1, NPM1, NPRL3, NR4A2,
NRG1, PSMD10, PTMA, RUVBL1, SGF29, SH3BP5, SKIC2, SYNRG, TRPV6, XBP1
